Organism: Homo sapiens
Source: Harmonizome dataset Tahoe Therapeutics Tahoe 100M Perturbation Atlas
Set type: drug perturbation
Association: gene-drug perturbation associations by differential expression of gene following drug perturbation
Measurement: gene expression by RNA-seq

Increased expression (100):
- FN1 (fibronectin 1)
- FTH1 (ferritin heavy chain 1)
- PTGS2 (prostaglandin-endoperoxide synthase 2)
- CANX (calnexin)
- SFTPA2 (surfactant protein A2)
- HSPA5 (heat shock protein family A (Hsp70) member 5)
- H1-0 (H1.0 linker histone)
- EXT1 (exostosin glycosyltransferase 1)
- SOD2 (superoxide dismutase 2)
- CXCL8 (C-X-C motif chemokine ligand 8)
- MYH9 (myosin heavy chain 9)
- P4HB (prolyl 4-hydroxylase subunit beta)
- VCL (vinculin)
- FLNA (filamin A)
- SPTBN1 (spectrin beta, non-erythrocytic 1)
- COPA (coat protein complex I subunit alpha)
- GLIS3 (GLIS family zinc finger 3)
- CALR (calreticulin)
- LOC112694756 (uncharaterized LOC112694756)
- SEC31A (SEC31 homolog A, COPII component)
- EEF2 (eukaryotic translation elongation factor 2)
- HDLBP (high density lipoprotein binding protein)
- TBC1D8 (TBC1 domain family member 8)
- AEBP2 (AE binding protein 2)
- BIRC6 (baculoviral IAP repeat containing 6)
- AKAP12 (A-kinase anchoring protein 12)
- LCORL (ligand dependent nuclear receptor corepressor like)
- PDIA4 (protein disulfide isomerase family A member 4)
- SIPA1L1 (signal induced proliferation associated 1 like 1)
- TRIO (trio Rho guanine nucleotide exchange factor)
- CD109 (CD109 molecule)
- TAS2R14 (taste 2 receptor member 14)
- BZW1 (basic leucine zipper and W2 domains 1)
- PLIN2 (perilipin 2)
- EFNA5 (ephrin A5)
- TBC1D22A (TBC1 domain family member 22A)
- PLEKHA5 (pleckstrin homology domain containing A5)
- AHNAK (AHNAK nucleoprotein)
- RICTOR (RPTOR independent companion of MTOR complex 2)
- ASH1L (ASH1 like histone lysine methyltransferase)
- COG5 (component of oligomeric golgi complex 5)
- ANKRD17 (ankyrin repeat domain 17)
- ETNK1 (ethanolamine kinase 1)
- WAC (WW domain containing adaptor with coiled-coil)
- RAI14 (retinoic acid induced 14)
- CALU (calumenin)
- MBD5 (methyl-CpG binding domain protein 5)
- HSP90AB1 (heat shock protein 90 alpha family class B member 1)
- KMT2C (lysine methyltransferase 2C)
- GNPDA1 (glucosamine-6-phosphate deaminase 1)
- HLA-C (major histocompatibility complex, class I, C)
- NCOA7 (nuclear receptor coactivator 7)
- ARHGAP35 (Rho GTPase activating protein 35)
- GLUL (glutamate-ammonia ligase)
- PLEC (plectin)
- APP (amyloid beta precursor protein)
- ABCA1 (ATP binding cassette subfamily A member 1)
- SLC2A1 (solute carrier family 2 member 1)
- HLA-E (major histocompatibility complex, class I, E)
- SUCO (SUN domain containing ossification factor)
- YWHAE (tyrosine 3-monooxygenase/tryptophan 5-monooxygenase activation protein epsilon)
- ARF1 (ARF GTPase 1)
- CRIM1 (cysteine rich transmembrane BMP regulator 1)
- TTC3 (tetratricopeptide repeat domain 3)
- MKI67 (marker of proliferation Ki-67)
- FNIP1 (folliculin interacting protein 1)
- MACF1 (microtubule actin crosslinking factor 1)
- CDH11 (cadherin 11)
- ZCCHC7 (zinc finger CCHC-type containing 7)
- VPS53 (VPS53 subunit of GARP complex)
- RABGEF1 (RAB guanine nucleotide exchange factor 1)
- BHLHE40 (basic helix-loop-helix family member e40)
- FBXW11 (F-box and WD repeat domain containing 11)
- DHFR (dihydrofolate reductase)
- NPAS2 (neuronal PAS domain protein 2)
- RASAL2 (RAS protein activator like 2)
- SYT1 (synaptotagmin 1)
- HMGB3 (high mobility group box 3)
- P4HA1 (prolyl 4-hydroxylase subunit alpha 1)
- DOCK5 (dedicator of cytokinesis 5)
- ATP1B1 (ATPase Na+/K+ transporting subunit beta 1)
- RLIM (ring finger protein, LIM domain interacting)
- ARHGAP5 (Rho GTPase activating protein 5)
- HMGA2 (high mobility group AT-hook 2)
- HIPK2 (homeodomain interacting protein kinase 2)
- UBE2H (ubiquitin conjugating enzyme E2 H)
- LIMCH1 (LIM and calponin homology domains 1)
- CDC73 (cell division cycle 73)
- CEP350 (centrosomal protein 350)
- FNDC3A (fibronectin type III domain containing 3A)
- CTBP2 (C-terminal binding protein 2)
- GLG1 (golgi glycoprotein 1)
- STC2 (stanniocalcin 2)
- DSCAM (DS cell adhesion molecule)
- TMSB4X (thymosin beta 4 X-linked)
- FAM20C (FAM20C golgi associated secretory pathway kinase)
- ERRFI1 (ERBB receptor feedback inhibitor 1)
- STAU1 (staufen double-stranded RNA binding protein 1)
- RIC1 (RIC1 partner of RAB6A GEF complex)
- MARCHF6 (membrane associated ring-CH-type finger 6)

Decreased expression (100):
NAMPT, MT2A, GAPDH, FTL, TMSB10, IFI27, B2M, HSP90AA1, RPL9, RPS6, GBE1, DCBLD2, RPS19, RPL26, RPS2, RPS12, RPL35A, RPL37A, RPL38, S100A6, TPT1, RBM39, SOX4, RPS29, NUCKS1,
RPS27, LOC102724023, TMEM156, RACK1, RPLP1, RPS8, RPS21, PTMA, RPL31, RPL23, UQCRB, RPLP2, RPS25, RPL37, RPS24, ASPH, PABPC1, S100A10, RPL36, RPS3, RPL30, CTNNB1, FNBP1, EIF1, S100A9,
WSB1, NAP1L1, NPM1, ETV1, ZMYND8, ATP5F1E, EREG, TFPI2, IFI6, CD163L1, RPS16, RPS23, RPS20, RBM25, SVIL, RPL28, IMMP2L, RPL11, LY6E, RPL7, RPL12, AREG, RPL34, EIF5B, MTDH,
RPL8, CHCHD2, CSNK1A1, SLC20A1, KLHL5, LRMDA, KTN1, S100A11, HMGA1, ACTG1, SLC38A1, LMNA, BOD1L1, MT1X, VIM, COXFA4, RPL5, RPS5, RPS27A, RPL18, PLAUR, CCSER1, PCBP2, RPL36A, SERF2

Gene set: Dapagliflozin_SW 900
Dapagliflozin perturbation in SW 900 cell line (Tahoe Therapeutics)
